Gene list: Doxorubicin (hydrochloride)_H4
Species: Homo sapiens
Database: Harmonizome dataset Tahoe Therapeutics Tahoe 100M Perturbation Atlas
Description: Doxorubicin (hydrochloride) perturbation in H4 cell line (Tahoe Therapeutics)
Set type: drug perturbation
Association: gene-drug perturbation associations by differential expression of gene following drug perturbation
Measurement: gene expression by RNA-seq

Increased expression (100):
IGFBP3, COL6A3, TGFBI, FN1, TMSB10, CALR, EPHA4, MDM2, POLR2A, FLNA, NALF1, ZC3HAV1, GDF15, PTCHD4, VIM, HLA-A, FLRT2, SDK1, PPP1R15A, SLC5A3, NFE2L1, CADM1, GLS2, RPL13A, HYCC1,
KCNMA1, B2M, SERINC5, KALRN, RPL35A, MRPS6, IGFBP5, PTPRG, FBXL7, EEF2, SLIT2, TENT5A, HLA-B, HSP90B1, SEMA5A, ABTB2, AK1, KCTD8, COL27A1, ZMAT3, PCBP2, CDPF1, NOPCHAP1, PIK3R3, KLHL29,
PDIA3, APLP2, PTPRK, FBXO22, PRKCA, NPAS3, HYOU1, CANX, RPL37A, POLH, BBS9, SLC9A1, KIF26B, LARGE1, UCHL1, BSG, GANAB, RPL37, MLEC, PCDH9, TIGAR, RPS19, GRB10, XPC, HLA-E,
GSE1, YBX1, FGFR1, CSNK1G1, BZW2, GNPDA1, ITSN1, CEMIP2, ANXA4, ASTN2, MAD1L1, TMEM117, FDXR, OXR1, PMAIP1, RPS4X, BAZ1A, THBS1, TMSB4X, GPHN, RRM2B, DGKH, CYCS, GRIN2C, ITPR1

Decreased expression (100):
GAPDH, NAMPT, FNDC3B, STC1, DGKD, ASPH, MT2A, RTN4, CD44, ITGA2, GLIS3, CXCL8, GBE1, ERRFI1, TXNIP, ANKRD11, GFPT1, TRIO, NDRG1, MAP1B, AKAP12, COPB1, GOLGA4, CENPF, NF1,
MAP4K4, TXNRD1, SMAD3, OSMR, CLTC, GOLGB1, MCTP2, ELL2, USP34, NIPBL, WWTR1, ATXN1, SBF2, MSN, CALU, PABPC1, NR3C1, HSP90AB1, KYNU, LRRFIP1, ATP13A3, RNF216, MKI67, COPA, SEC24D,
NPC1, TFPI, SLC7A11, RBM39, PTPN12, TTC3, WDPCP, IL6ST, IGF2BP3, PTK2, ANKRD28, AVL9, DLG1, SEC24A, PLOD2, EIF1, KTN1, RFX8, SETD5, EXT1, ZNF292, GARS1, AKAP9, ANO6, RAB1A,
ZFAND3, CLINT1, TAS2R14, NUCKS1, BNIP3L, RPS2, SMYD3, TOP2A, ERBIN, VMP1, ANLN, ANKRD17, HIF1A, PLAUR, ACBD3, PRRC2C, TM9SF3, KPNA4, NPM1, BIRC2, CHD1, DST, UTY, PHF14, RRBP1
